Organism: Homo sapiens
Source: PTMsigDB
Category: sites that change under a drug in P100 assays

Proteins with sites that go up (3):
- ALS2 (alsin Rho guanine nucleotide exchange factor ALS2): S483 up
- RPS6 (ribosomal protein S6): S235 up
- AHNAK (AHNAK nucleoprotein): S3426 up

Proteins with sites that go down (6):
- DPF2 (double PHD fingers 2): S142 down
- ATRIP (ATR interacting protein): S224 down
- NCOR2 (nuclear receptor corepressor 2): S956 down
- JUND (JunD proto-oncogene, AP-1 transcription factor subunit): S100 down
- MAP4 (microtubule associated protein 4): S1073 down
- ATAD2 (ATPase family AAA domain containing 2): S327 down

Signature: LOSMAPIMOD
